Organism: Homo sapiens
Source: Enrichr library LINCS L1000 Chem Pert
Set type: genes differentially expressed after treatment with a drug or compound
Resource: https://clue.io/

Up-regulated or higher (26):
- CA12 (carbonic anhydrase 12)
- CLU (clusterin)
- EPOR (erythropoietin receptor)
- CEP68 (centrosomal protein 68)
- NR2E3 (nuclear receptor subfamily 2 group E member 3)
- ADH5 (alcohol dehydrogenase 5 (class III), chi polypeptide)
- FRMPD1 (FERM and PDZ domain containing 1)
- ATP9A (ATPase phospholipid transporting 9A)
- SPRED2 (sprouty related EVH1 domain containing 2)
- PTK2B (protein tyrosine kinase 2 beta)
- NAXD (NAD(P)HX dehydratase)
- ARHGAP28 (Rho GTPase activating protein 28)
- ENSA (endosulfine alpha)
- DMWD (DM1 locus, WD repeat containing)
- INTS3 (integrator complex subunit 3)
- CLDN15 (claudin 15)
- NOTCH1 (notch receptor 1)
- PROS1 (protein S)
- MIA2 (MIA SH3 domain ER export factor 2)
- PTPRO (protein tyrosine phosphatase receptor type O)
- ATP2B1 (ATPase plasma membrane Ca2+ transporting 1)
- ALG12 (ALG12 alpha-1,6-mannosyltransferase)
- ARIH1 (ariadne RBR E3 ubiquitin protein ligase 1)
- BMP10 (bone morphogenetic protein 10)
- CYP51A1 (cytochrome P450 family 51 subfamily A member 1)
- ARHGAP35 (Rho GTPase activating protein 35)

Down-regulated or lower (18):
- ADRA1A (adrenoceptor alpha 1A)
- AHCYL2 (adenosylhomocysteinase like 2)
- CCDC25 (coiled-coil domain containing 25)
- CCT8L2 (chaperonin containing TCP1 subunit 8 like 2)
- CD33 (CD33 molecule)
- CDKN2D (cyclin dependent kinase inhibitor 2D)
- CHD7 (chromodomain helicase DNA binding protein 7)
- DKC1 (dyskerin pseudouridine synthase 1)
- DNAJC4 (DnaJ heat shock protein family (Hsp40) member C4)
- GABBR2 (gamma-aminobutyric acid type B receptor subunit 2)
- GAP43 (growth associated protein 43)
- GATA3 (GATA binding protein 3)
- ITCH (itchy E3 ubiquitin protein ligase)
- KCNJ12 (potassium inwardly rectifying channel subfamily J member 12)
- NPR2 (natriuretic peptide receptor 2)
- PAK4 (p21 (RAC1) activated kinase 4)
- TFDP1 (transcription factor Dp-1)
- USP22 (ubiquitin specific peptidase 22)

Gene set: CPC011 VCAP 24H-azelastine hcl-10.0
